etoposide-1626
Homo sapiens, Harmonizome dataset CMAP Signatures of Differentially Expressed Genes for Small Molecules

Set type: small molecule perturbation
Association: gene-small molecule associations by differential expression of gene following small molecule perturbation
Measurement: gene expression by microarray

Increased expression (100):
- CCL4 (C-C motif chemokine ligand 4)
- CXCL2 (C-X-C motif chemokine ligand 2)
- G0S2 (G0/G1 switch 2)
- TNFAIP3 (TNF alpha induced protein 3)
- TNFAIP2 (TNF alpha induced protein 2)
- BTG2 (BTG anti-proliferation factor 2)
- STAT1 (signal transducer and activator of transcription 1)
- DDIT3 (DNA damage inducible transcript 3)
- CYP1B1 (cytochrome P450 family 1 subfamily B member 1)
- FILIP1L (filamin A interacting protein 1 like)
- CD83 (CD83 molecule)
- IFIT5 (interferon induced protein with tetratricopeptide repeats 5)
- NINJ1 (ninjurin 1)
- H4C5 (H4 clustered histone 5)
- CD58 (CD58 molecule)
- ATP2B1 (ATPase plasma membrane Ca2+ transporting 1)
- THBS1 (thrombospondin 1)
- CDKN1A (cyclin dependent kinase inhibitor 1A)
- PPIF (peptidylprolyl isomerase F)
- PPP1R15A (protein phosphatase 1 regulatory subunit 15A)
- OAS1 (2'-5'-oligoadenylate synthetase 1)
- PTX3 (pentraxin 3)
- IER3 (immediate early response 3)
- HEXIM1 (HEXIM P-TEFb complex subunit 1)
- RIGI (RNA sensor RIG-I)
- H2BC12L (H2B clustered histone 12 like)
- FEZ1 (fasciculation and elongation protein zeta 1)
- PTGS2 (prostaglandin-endoperoxide synthase 2)
- EGR2 (early growth response 2)
- OLR1 (oxidized low density lipoprotein receptor 1)
- NFKB2 (nuclear factor kappa B subunit 2)
- CCL20 (C-C motif chemokine ligand 20)
- MX1 (MX dynamin like GTPase 1)
- H2BC6 (H2B clustered histone 6)
- IL23A (interleukin 23 subunit alpha)
- ELMO2 (engulfment and cell motility 2)
- IL24 (interleukin 24)
- GPR183 (G protein-coupled receptor 183)
- H2AC6 (H2A clustered histone 6)
- CLDND1 (claudin domain containing 1)
- FTH1P5 (ferritin heavy chain 1 pseudogene 5)
- MX2 (MX dynamin like GTPase 2)
- TFEC (transcription factor EC)
- CD14 (CD14 molecule)
- IFIH1 (interferon induced with helicase C domain 1)
- SGK1 (serum/glucocorticoid regulated kinase 1)
- RAB8B (RAB8B, member RAS oncogene family)
- NXF1 (nuclear RNA export factor 1)
- CXCL8 (C-X-C motif chemokine ligand 8)
- RELB (RELB proto-oncogene, NF-kB subunit)
- IFI6 (interferon alpha inducible protein 6)
- NR4A3 (nuclear receptor subfamily 4 group A member 3)
- GCH1 (GTP cyclohydrolase 1)
- PTP4A1 (protein tyrosine phosphatase 4A1)
- KYNU (kynureninase)
- ABCA1 (ATP binding cassette subfamily A member 1)
- MAFB (MAF bZIP transcription factor B)
- KMO (kynurenine 3-monooxygenase)
- IFIT1 (interferon induced protein with tetratricopeptide repeats 1)
- CD86 (CD86 molecule)
- PPP1R16B (protein phosphatase 1 regulatory subunit 16B)
- EPAS1 (endothelial PAS domain protein 1)
- NR4A2 (nuclear receptor subfamily 4 group A member 2)
- SAT1 (spermidine/spermine N1-acetyltransferase 1)
- IL10RA (interleukin 10 receptor subunit alpha)
- DHX38 (DEAH-box helicase 38)
- IFI44 (interferon induced protein 44)
- IFI16 (interferon gamma inducible protein 16)
- PLSCR1 (phospholipid scramblase 1)
- ID2 (inhibitor of DNA binding 2)
- RIT1 (Ras like without CAAX 1)
- DUSP2 (dual specificity phosphatase 2)
- REL (REL proto-oncogene, NF-kB subunit)
- FTH1 (ferritin heavy chain 1)
- SQSTM1 (sequestosome 1)
- JUN (Jun proto-oncogene, AP-1 transcription factor subunit)
- HCAR3 (hydroxycarboxylic acid receptor 3)
- NFKBIA (NFKB inhibitor alpha)
- IL1B (interleukin 1 beta)
- SAMD9 (sterile alpha motif domain containing 9)
- ATF3 (activating transcription factor 3)
- SOD2 (superoxide dismutase 2)
- H2BC5 (H2B clustered histone 5)
- CYLD (CYLD lysine 63 deubiquitinase)
- BCL3 (BCL3 transcription coactivator)
- CCL2 (C-C motif chemokine ligand 2)
- LPXN (leupaxin)
- MAP1LC3B (microtubule associated protein 1 light chain 3 beta)
- TNFAIP6 (TNF alpha induced protein 6)
- OAS3 (2'-5'-oligoadenylate synthetase 3)
- ISG15 (ISG15 ubiquitin like modifier)
- FPR1 (formyl peptide receptor 1)
- BTG1 (BTG anti-proliferation factor 1)
- CCNE2 (cyclin E2)
- EGR1 (early growth response 1)
- TNFRSF21 (TNF receptor superfamily member 21)
- PHLDA1 (pleckstrin homology like domain family A member 1)
- ME1 (malic enzyme 1)
- IRF7 (interferon regulatory factor 7)
- IL6ST (interleukin 6 cytokine family signal transducer)

Decreased expression (99):
ADM ADRB2 ARHGAP15 ARHGAP17 ASB13 ASPM ATAD2B BCL11A BUB1B CACNA2D3 CBFA2T3 CCDC86 CCNB1 CDC20 CEBPA CELF2 CENPE CENPF CHST12 CKS2 COQ2 COQ8A CSK DCPS DDX10
DEAF1 DLGAP5 DNAJC12 FAM174C FAM216A FBXL4 FLT3 FOXK2 GFI1 GPD1L GRAMD4 HDHD5 HILPDA HMMR IDH1 IFT57 IMPA2 IMPACT IMPDH1 IRAG2 KBTBD11 KIAA0930 KIF20A LAMP5 LAS1L
LGR4 MCM3AP-AS1 MID1IP1 MLST8 MMACHC MPO MRPL4 MS4A6A MXI1 MYC MYLIP NDFIP1 NEFH NUDT1 P2RY2 PIGN PLK1 PNO1 PRMT3 PRTN3 PSRC1 PTTG1 PUS7 RABEPK RAPGEF6
RHOF RIOX2 RPP40 RRP1 SELP SLC39A14 SLC75A1 SLCO4A1 SND1 STEAP3 TGFBRAP1 THBS4 TIMM10 TIPRL TNS3 TOP2A TPCN1 TXNDC15 UBE2C USP6 WASHC5 WDR43 ZNF395 ZNF516
